Compound: phenacetin
Species: Homo sapiens
Database: DSigDB
Evidence: expression signature from Connectivity Map microarrays

Down in HL60 cells (5):
- CASP2 (caspase 2)
- LINC00273 (long independently transcribed non-coding RNA 273)
- EIF5A (eukaryotic translation initiation factor 5A)
- USP10 (ubiquitin specific peptidase 10)
- COPA (coat protein complex I subunit alpha)

Down in MCF7 cells (1):
POLH

Down in PC3 cells (4):
ENO1 CXCL2 RPLP2 APP
